Gene set: SD-6-035-A12
Species: Homo sapiens
Database: Enrichr library LINCS L1000 Chem Pert Consensus Sigs
Set type: genes differentially expressed after treatment with a drug or compound
Resource: https://maayanlab.cloud/sigcom-lincs/#/Download

Up-regulated or higher (249):
A2M, ACSL1, ADAR, AGT, AGTR1, AHSG, AK1, AKAP13, AKAP8, AKR1C2, ALB, ANO1, ANOS1, ANXA10, APOC3, APOH, ARHGDIB, ASPN, ATP1A1, AURKB, AZU1, BCL6, BEX3, BHMT, BMP2,
BRD4, BTBD3, BZW1, C1QA, C1QB, C2CD5, CA12, CA2, CALCRL, CAMK2N1, CCDC86, CCN2, CCR1, CD59, CD93, CDK6, CDO1, CHI3L1, CHIC2, CHMP3, CLCA2, CLPX, COL3A1, COPA, CP,
CPB2, CPD, CSDE1, CX3CR1, CXCL14, CYP27B1, CYP2C8, CYTIP, DACH1, DAPK1, DDX3Y, DHX15, DLG5, DNAJC3, ECPAS, EDEM1, EFHD1, EIF1AY, EIF4H, ENPP2, ERBB2, F13A1, FAP, FBN2, FBP1,
FBXL12, FEM1B, FGA, FGB, FGG, FKBP10, FRS2, FTO, FUS, GAB2, GABRP, GAL, GAS2, GASK1B, GBP2, GNA13, GPI, GPM6B, GTF2I, GUF1, HAL, HCLS1, HEATR1, HEY1, HMG20B,
HMGCS2, HNMT, HSD17B2, ID1, IFI44L, IGF1, IGFBP4, IGHMBP2, IKZF1, INHBA, INHBB, INSR, IRF8, ISOC1, ITGA5, ITIH2, IVNS1ABP, KDM5D, KDM7A, KIF13B, KLF7, KPNA4, KRT14, KRT17, KRT5,
LAMC2, LAMP3, LAP3, LAPTM5, LASP1, LBP, LCK, LRRC15, LRRC17, LTF, MAN1C1, MAN2A1, MAP4K4, MARCKS, MCL1, MED1, MFAP2, MFHAS1, MMP7, MT1F, MX1, MX2, MYO1B, NAA15, NAE1,
NAV2, NDRG1, NEBL, NELL2, NFATC3, NGRN, NID1, NNAT, NREP, NRP1, NTRK2, NTS, NUCLEOLIN, OLFML2B, ORM1, OXA1L, PAH, PAK1, PBX3, PCOLCE, PCSK6, PELI1, PER3, PLAC8, PLS3,
PLSCR3, PODXL, POGK, POSTN, PPFIA1, PPP2R1B, PRC1, PTN, PTTG1IP, PVALB, RAB14, RET, RGCC, RPS4Y1, RSU1, RUNX1, RUSC1, RXRA, S100A2, SAMSN1, SAT1, SCGB2A2, SDC1, SDC2, SELENOP,
SERPINA1, SERPINC1, SERPING1, SIK3, SLC16A1, SLC39A14, SLC39A6, SLC6A15, SNCA, SORBS2, SPHK1, SPINK1, SPOCK2, SRP72, SRPX, STEAP3, SUMO3, TACSTD2, TAGLN, TAGLN2, TANK, TASOR2, TBC1D2B, TBC1D9, TDO2,
TFF1, TGFB3, THBD, TJP2, TLR4, TMEM176A, TMEM176B, TMPRSS3, TNC, TNIP1, TOX3, TRIM22, TRIM29, TRPS1, TUBB4B, TWIST1, UBR5, USP47, VAMP3, VNN1, XPO7, YME1L1, ZBTB43, ZWILCH

Down-regulated or lower (241):
ABCC4, ADAMTS1, ADGRG2, ADI1, ADSL, AKAP12, ALDH1A3, ALOX5, AMACR, AMDHD2, AMMECR1, ANKMY2, AP1S2, APIP, ARHGAP29, ARHGAP5, ARHGAP6, ARID5B, ARL6IP5, ATP5PD, ATP6V1D, AXL, BCL11A, BDNF, BTK,
CA11, CAMSAP2, CAP2, CARHSP1, CASP2, CCK, CCL20, CD200, CD7, CD79B, CDH6, CDKN1C, CDKN2C, CDKN3, CLC, CLDN10, CLDN3, CLEC10A, CLIC3, CNN3, COL6A2, COX7B, CRABP2, CRISP3, CRYAB,
CTBP2, CXCL8, CYBC1, CYP1A1, CYTL1, DDIT4, DEFA5, DEFA6, DEPTOR, DES, DKK1, DLK1, DMBT1, DMD, EDN3, EIF2S3, EIF5A, ELOVL6, EMP3, EMX2, ENC1, ETV5, FABP6, FGF13, FHL1,
FLG, FOXF1, G3BP1, GALC, GDF15, GGT1, GJA1, GLRX2, GNAI1, GNAS, GNG11, GPD1L, GPX3, GSTZ1, GULP1, HDDC2, HMOX1, HOPX, HPRT1, HSPA12A, HSPA6, HSPB8, IFI6, IGFBP2, IGFBP5,
IGLL1, IL18, ITGB3BP, ITM2A, JCHAIN, KCNAB1, KLK11, KLK3, KRT81, LARP6, LBH, LCN2, LDHB, LDOC1, LGALS1, LGALS3, LGR5, LXN, LYPD1, MAGEA12, MAGEA3, MAGEA6, MAGEB2, MALL, MAT2B,
MDK, MEIS2, MID1, MMD, MOK, MPG, MRPL40, MXRA7, NDUFB1, NFE2, NLRP2, NMU, NPIPB3, NPY, NR0B1, NT5E, OAT, OLFM4, OSBPL10, PAPSS2, PCP4, PENK, PHACTR1, PHLDA1, PHLDA2,
PKD2, PLAAT4, PLAGL1, PLK2, PMP22, POLG2, PPFIBP1, PPP1R3C, PRAME, PRKAR2B, PRKCB, PRKCQ, PRSS3, PRUNE2, PSMA5, PSMA6, PSMB9, PSMD10, PTPRCAP, PYCARD, QPCT, RAMP1, RDH11, REG1A, REG1B,
REG3A, RELN, RGS2, RHOBTB3, RNF125, RNF43, ROBO1, RRAGD, SAMD4A, SATB2, SC5D, SCAND1, SCG2, SERPINE2, SGK1, SLC11A2, SLC35F2, SLURP1, SMC1A, SMS, SMURF2, SNAP23, SNAP29, SOD3, SPOCK1,
SST, SSX1, STEAP1, STXBP6, TBL1XR1, TCEAL9, TCL1A, TESC, TEX30, TFPI2, TGIF1, TMEM100, TMEM126B, TMOD1, TMX4, TNFAIP8, TNFRSF12A, TNNT1, TPSAB1, TPSB2, TRH, TRIB2, TRIM16, TRPV2, TSC22D1,
TSEN2, TSNAX, TSPAN12, TTC1, TYRP1, UCHL1, UFD1, UGCG, WASF1, WFDC2, WT1, WWC3, ZBTB16, ZMAT3, ZNF185, ZNF652
